Organism: Homo sapiens
Source: Harmonizome dataset DeepCoverMOA Drug Mechanisms of Action
Set type: drug perturbation
Association: gene-small molecule associations by differential expression of gene following small molecule perturbation
Measurement: protein expression by mass spectrometry

High expression (99):
- NR1D2 (nuclear receptor subfamily 1 group D member 2)
- HBB (hemoglobin subunit beta)
- DMWD (DM1 locus, WD repeat containing)
- SBNO2 (strawberry notch homolog 2)
- BAHCC1 (BAH domain and coiled-coil containing 1)
- ADK (adenosine kinase)
- IGFBP6 (insulin like growth factor binding protein 6)
- ABHD2 (abhydrolase domain containing 2, acylglycerol lipase)
- PRMT6 (protein arginine methyltransferase 6)
- ELF3 (E74 like ETS transcription factor 3)
- ANGPTL4 (angiopoietin like 4)
- NRIP1 (nuclear receptor interacting protein 1)
- VMA21 (vacuolar ATPase assembly factor VMA21)
- DHRS3 (dehydrogenase/reductase 3)
- CYP24A1 (cytochrome P450 family 24 subfamily A member 1)
- KLK6 (kallikrein related peptidase 6)
- SLC27A3 (solute carrier family 27 member 3)
- LTBP3 (latent transforming growth factor beta binding protein 3)
- CCDC158 (coiled-coil domain containing 158)
- DERPC (DERPC proline and glycine rich nuclear protein)
- CXXC5 (CXXC finger protein 5)
- SEMA4F (ssemaphorin 4F)
- HAS3 (hyaluronan synthase 3)
- HMGCR (3-hydroxy-3-methylglutaryl-CoA reductase)
- MCFD2 (multiple coagulation factor deficiency 2, ER cargo receptor complex subunit)
- ETAA1 (ETAA1 activator of ATR kinase)
- BCL2L12 (BCL2 like 12)
- EPB41L1 (erythrocyte membrane protein band 4.1 like 1)
- RPE (ribulose-5-phosphate-3-epimerase)
- GATC (glutamyl-tRNA amidotransferase subunit C)
- TRIAP1 (TP53 regulated inhibitor of apoptosis 1)
- TIMP1 (TIMP metallopeptidase inhibitor 1)
- AHI1 (Abelson helper integration site 1)
- SPC24 (SPC24 component of NDC80 kinetochore complex)
- FOXC1 (forkhead box C1)
- SH3BP5 (SH3 domain binding protein 5)
- ARMC7 (armadillo repeat containing 7)
- SMAD3 (SMAD family member 3)
- HYKK (hydroxylysine kinase)
- NUP62 (nucleoporin 62)
- VGF (VGF nerve growth factor inducible)
- DBT (dihydrolipoamide branched chain transacylase E2)
- DNPH1 (2'-deoxynucleoside 5'-phosphate N-hydrolase 1)
- ZNF564 (zinc finger protein 564)
- RELT (RELT TNF receptor)
- STMN3 (stathmin 3)
- PTPRD (protein tyrosine phosphatase receptor type D)
- S100A14 (S100 calcium binding protein A14)
- CCDC91 (coiled-coil domain containing 91)
- CLTA (clathrin light chain A)
- ZNF57 (zinc finger protein 57)
- UBQLN1 (ubiquilin 1)
- ANKRD13B (ankyrin repeat domain 13B)
- MYH15 (myosin heavy chain 15)
- RPL31 (ribosomal protein L31)
- ABTB2 (ankyrin repeat and BTB domain containing 2)
- RNASEH2C (ribonuclease H2 subunit C)
- CPE (carboxypeptidase E)
- GRHL1 (grainyhead like transcription factor 1)
- UPP1 (uridine phosphorylase 1)
- MINDY2 (MINDY lysine 48 deubiquitinase 2)
- VSIR (V-set immunoregulatory receptor)
- MTERF2 (mitochondrial transcription termination factor 2)
- CCNF (cyclin F)
- ACY1 (aminoacylase 1)
- MICAL2 (microtubule associated monooxygenase, calponin and LIM domain containing 2)
- MYL6 (myosin light chain 6)
- GPRC5A (G protein-coupled receptor class C group 5 member A)
- TIAM1 (TIAM Rac1 associated GEF 1)
- PEX19 (peroxisomal biogenesis factor 19)
- RPLP1 (ribosomal protein lateral stalk subunit P1)
- RCHY1 (ring finger and CHY zinc finger domain containing 1)
- RPLP2 (ribosomal protein lateral stalk subunit P2)
- ANKRD10 (ankyrin repeat domain 10)
- BCAS2 (BCAS2 pre-mRNA processing factor)
- NFKBIE (NFKB inhibitor epsilon)
- AMOTL2 (angiomotin like 2)
- DCTPP1 (dCTP pyrophosphatase 1)
- SRPX (sushi repeat containing protein X-linked)
- KLHL9 (kelch like family member 9)
- SP6 (Sp6 transcription factor)
- TIMM9 (translocase of inner mitochondrial membrane 9)
- TMCO4 (transmembrane and coiled-coil domains 4)
- POLR2I (RNA polymerase II subunit I)
- LYPLA2 (lysophospholipase 2)
- HINT2 (histidine triad nucleotide binding protein 2)
- IKBKG (inhibitor of nuclear factor kappa B kinase regulatory subunit gamma)
- HEMK2 (HemK methyltransferase 2, ETF1 glutamine and histone H4 lysine)
- CPNE8 (copine 8)
- IFI35 (interferon induced protein 35)
- FHIT (fragile histidine triad diadenosine triphosphatase)
- GALNT18 (polypeptide N-acetylgalactosaminyltransferase 18)
- ARHGEF10L (Rho guanine nucleotide exchange factor 10 like)
- CREG1 (cellular repressor of E1A stimulated genes 1)
- HAUS1 (HAUS augmin like complex subunit 1)
- PWWP2B (PWWP domain containing 2B)
- HIPK1 (homeodomain interacting protein kinase 1)
- B2M (beta-2-microglobulin)
- BANF1 (barrier to autointegration nuclear assembly factor 1)

Low expression (100):
- IRF7 (interferon regulatory factor 7)
- SCAND1 (SCAN domain containing 1)
- PLIN2 (perilipin 2)
- GMCL2 (germ cell-less 2, spermatogenesis associated)
- ISL2 (ISL LIM homeobox 2)
- MYZAP (myocardial zonula adherens protein)
- STARD4 (StAR related lipid transfer domain containing 4)
- CYP1A1 (cytochrome P450 family 1 subfamily A member 1)
- ARG2 (arginase 2)
- PHF1 (PHD finger protein 1)
- CDKN1C (cyclin dependent kinase inhibitor 1C)
- PRG4 (proteoglycan 4)
- MYORG (myogenesis regulating glycosidase)
- MLXIPL (MLX interacting protein like)
- C2CD3 (C2 domain containing 3 centriole elongation regulator)
- ZNF624 (zinc finger protein 624)
- SET (SET nuclear proto-oncogene)
- ENC1 (ectodermal-neural cortex 1)
- KLHL20 (kelch like family member 20)
- ZC3H6 (zinc finger CCCH-type containing 6)
- NDRG2 (NDRG family member 2)
- GEMIN7 (gem nuclear organelle associated protein 7)
- FAM117B (family with sequence similarity 117 member B)
- CRABP2 (cellular retinoic acid binding protein 2)
- WIPI1 (WD repeat domain, phosphoinositide interacting 1)
- C6orf136 (chromosome 6 open reading frame 136)
- TSPYL2 (TSPY like 2)
- EPDR1 (ependymin related 1)
- LAMC3 (laminin subunit gamma 3)
- ZFP36 (ZFP36 zinc finger CCCH-type)
- TGFB1 (transforming growth factor beta 1)
- TMEM63B (transmembrane protein 63B)
- FGFBP1 (fibroblast growth factor binding protein 1)
- PCGF1 (polycomb group ring finger 1)
- ATP7A (ATPase copper transporting alpha)
- FN1 (fibronectin 1)
- MVK (mevalonate kinase)
- FAM8A1 (family with sequence similarity 8 member A1)
- C2orf42 (chromosome 2 open reading frame 42)
- TMEM184A (transmembrane protein 184A)
- FAT4 (FAT atypical cadherin 4)
- GRAMD2B (GRAM domain containing 2B)
- ARHGEF17 (Rho guanine nucleotide exchange factor 17)
- METRNL (meteorin like, glial cell differentiation regulator)
- KDF1 (keratinocyte differentiation factor 1)
- LRRFIP1 (LRR binding FLII interacting protein 1)
- NDFIP1 (Nedd4 family interacting protein 1)
- FZD1 (frizzled class receptor 1)
- DUSP7 (dual specificity phosphatase 7)
- ASB13 (ankyrin repeat and SOCS box containing 13)
- MDM2 (MDM2 proto-oncogene)
- TBC1D14 (TBC1 domain family member 14)
- SGK3 (serum/glucocorticoid regulated kinase family member 3)
- RITA1 (RBPJ interacting and tubulin associated 1)
- NR4A2 (nuclear receptor subfamily 4 group A member 2)
- NCKAP5L (NCK associated protein 5 like)
- CORO2A (coronin 2A)
- EIF5A2 (eukaryotic translation initiation factor 5A2)
- TEP1 (telomerase associated protein 1)
- RNASE4 (ribonuclease A family member 4)
- CCDC170 (coiled-coil domain containing 170)
- GRAMD1A (GRAM domain containing 1A)
- CCDC110 (coiled-coil domain containing 110)
- COQ10B (coenzyme Q10B)
- SBSN (suprabasin)
- ARSK (arylsulfatase family member K)
- HYLS1 (HYLS1 centriolar and ciliogenesis associated)
- CCND3 (cyclin D3)
- SNRNP35 (small nuclear ribonucleoprotein U11/U12 subunit 35)
- ZSWIM7 (zinc finger SWIM-type containing 7)
- TNFRSF10D (TNF receptor superfamily member 10d)
- ZKSCAN2 (zinc finger with KRAB and SCAN domains 2)
- ABHD4 (abhydrolase domain containing 4, N-acyl phospholipase B)
- TMEM219 (transmembrane protein 219)
- KDELR1 (KDEL endoplasmic reticulum protein retention receptor 1)
- DCAF7 (DDB1 and CUL4 associated factor 7)
- PRKAA2 (protein kinase AMP-activated catalytic subunit alpha 2)
- MTFP1 (mitochondrial fission process 1)
- ZCCHC24 (zinc finger CCHC-type containing 24)
- TET3 (tet methylcytosine dioxygenase 3)
- BRMS1 (BRMS1 transcriptional repressor and anoikis regulator)
- GAS6 (growth arrest specific 6)
- ANXA6 (annexin A6)
- TICRR (TOPBP1 interacting checkpoint and replication regulator)
- ZC3H10 (zinc finger CCCH-type containing 10)
- BOLA1 (bolA family member 1)
- SCD (stearoyl-CoA desaturase)
- SARAF (store-operated calcium entry associated regulatory factor)
- TOPORS (TOP1 binding arginine/serine rich protein, E3 ubiquitin ligase)
- LSM11 (LSM11, U7 small nuclear RNA associated)
- CARD8 (caspase recruitment domain family member 8)
- CCPG1 (cell cycle progression 1)
- GPATCH3 (G-patch domain containing 3)
- RNF26 (ring finger protein 26)
- EXPH5 (exophilin 5)
- TMUB2 (transmembrane and ubiquitin like domain containing 2)
- YAF2 (YY1 associated factor 2)
- ZSCAN5A (zinc finger and SCAN domain containing 5A)
- GCNT1 (glucosaminyl (N-acetyl) transferase 1)
- ABHD5 (abhydrolase domain containing 5, lysophosphatidic acid acyltransferase)

Set: Tazarotene2
Link: https://pubchem.ncbi.nlm.nih.gov/compound/5381
